# CPC017 PHH 24H-emetine-10.0

Organism: Homo sapiens
Source: Enrichr library LINCS L1000 Chem Pert
Set type: genes differentially expressed after treatment with a drug or compound
Resource: https://clue.io/

Up-regulated or higher (75):
ABCA5, ABCA6, ACKR4, ACSBG1, ADAMTS7, AGXT, AMDHD2, ANXA11, APOA1, ARFIP1, ARHGEF3, ARID1A, ARID4B, ARID5B, ARL2BP, ARPC4, ASAP3, ATG3, ATP5MJ, BBIP1, BCR, BLZF1, BMP3, BNIP3, C11orf71,
CACNA1I, CALU, CASP6, CCDC59, CD68, CD7, CEP104, CHRNB1, CUL9, DDX60, DIMT1, DNAJC9, DRAM1, EIF4EBP1, EPHA2, FAIM, GOLGB1, GRN, GUCY1B1, HAX1, HBB, HCN2, HTATSF1, IL4R, ITGB5,
LILRB3, LMO4, LONRF3, NPHP4, NPR2, NRF1, NUSAP1, OPLAH, PODNL1, PRCP, RHOV, SLC35A1, SRGN, SYK, TDP2, TNPO2, TOP2A, TP53BP1, ULBP1, UTP25, VPS28, ZNF821, ZNF83, ZNF862, ZNF91

Down-regulated or lower (77):
CLSTN1, GNA11, EML3, NUP133, GNG5, RBM12B-AS1, LEPR, AKAP13, NFIL3, HFE, CCL18, PIN1, PLSCR1, CD81, DHRS2, ALDH9A1, EXTL1, BNC2, CDKN1A, CACFD1, SYNGR3, ATP6V0D1, PLS1, CLN3, EMX1,
SHTN1, ZDHHC6, FAM163A, ZNF10, SUGCT, JADE2, B3GNT3, DPF2, ATOSB, ANKRD12, DUSP3, ASCL1, KNOP1, GALE, APOOL, DNAH3, DUSP4, NALF2, HNRNPL, PLEKHH3, GLOD4, CASKIN2, ERGIC3, SNHG20, BCKDHB,
CLCNKB, CLEC1B, PLA2G4A, CAMSAP2, ATXN2L, ADAM12, PPP2R5D, C2orf68, HADHA, BBLN, EP300, TAPBPL, ALDOA, DLGAP4, NUDT7, CDK1, HNF4A, BIRC3, GATA3, USP14, CENPC, CYP1A2, GNB1, CDHR1, DPY19L2P2,
SYNRG, FOSL1
